Screen: Increased/decreased drug resistance in NALM-6, GSK461364 (GSK461364A) 5.0 nM
Species: Homo sapiens
Database: BioGRID ORCS
Description: Hit genes with a negative score are significantly depleted in the presence of PLK1 inhibitor GSK461364A upon KO suggesting loss of the gene sensitizes cells to PLK1 inhibition|Hit genes with a positive score are significantly enriched in the presence of PLK1 inhibitor GSK461364A upon KO suggesting loss of the gene causes resistance to PLK1 inhibition
Cells: NALM-6 (Pre-B Acute Lymphoblastic Leukemia Cell Line)
Setup: Drug Exposure, 8 Days, GSK461364 (GSK461364A) 5.0 nM
Phenotype: response to chemicals
Library: Extended Knockout Library (EKO) (CRISPRn, knockout, Cas9)
Format: Pool, positive and negative selection
Genes scored: 19012
Analysis: RANKS
Hit criterion: Score.3 (FDR) < 0.05
Study: Normandin K (2023), PMID 37639469

Hits (23):
- KIF18A (kinesin family member 18A): RANKS score -5.8
- CENPB (centromere protein B): RANKS score -3.92
- CENPU (centromere protein U): RANKS score -3.86
- PDS5B (PDS5 cohesin associated factor B): RANKS score -3.67
- RALGAPB (Ral GTPase activating protein non-catalytic subunit beta): RANKS score -3.37
- LCMT1 (leucine carboxyl methyltransferase 1): RANKS score -3.18
- IVNS1ABP (influenza virus NS1A binding protein): RANKS score -3.18
- SKA1 (spindle and kinetochore associated complex subunit 1): RANKS score -3.17
- PRR14L (proline rich 14 like): RANKS score -3.07
- ACTR1B (actin related protein 1B): RANKS score -2.92
- DPH1 (diphthamide biosynthesis 1): RANKS score -2.91
- UBE4B (ubiquitination factor E4B): RANKS score -2.83
- DPH5 (diphthamide biosynthesis 5): RANKS score -2.8
- GCLC (glutamate-cysteine ligase catalytic subunit): RANKS score -2.77
- ACTR1A (actin related protein 1A): RANKS score -2.76
- SIN3B (SIN3 transcription regulator family member B): RANKS score -2.64
- KIF15 (kinesin family member 15): RANKS score -2.6
- RBM38 (RNA binding motif protein 38): RANKS score -2.57
- CENPQ (centromere protein Q): RANKS score -2.56
- ELAVL1 (ELAV like RNA binding protein 1): RANKS score -2.52
- DDX39A (DExD-box helicase 39A): RANKS score -2.47
- CENPA (centromere protein A): RANKS score -2.45
- CCNB1 (cyclin B1): RANKS score -2.42
